# MRPS30

Organism: Homo sapiens
Source: CM4AI KOLF21J CRISPRi Gene Perturbation Atlas, Harmonizome

Up-regulated genes (238):
DNAAF8, XCL1, RYR1, RPL10, LAMTOR2, CTCF, SLC22A1, CWC22, PGM5, PRR15L, P2RX3, PAPPA2, PRR18, CYP2B6, SLC45A2, SRMS, SLC17A5, RPL18A, PRRT1B, UBE2L5, ODAPH, FGD2, UTS2B, LRRC61, CLXN,
CFAP157, PCDHA13, C8orf48, MIP, GDF6, CELA3A, GABRR1, EXOC3L1, ISL2, NTRK1, SLC13A3, VCX3B, PLEK2, PRSS41, PF4V1, SINHCAF, STOML3, YY2, HNRNPA3, IL31RA, TAFA2, MBOAT4, ANGPTL5, NRK, NECTIN4,
OCEL1, MPL, FBP2, UBE2U, GH1, HOXB8, PSD2, PDLIM1, KRTAP5-5, SOAT2, OR52N4, COX6A2, ARHGEF4, PCDHB7, ADGB, ABCA4, SERPINE3, ZNF503, MEIG1, SRD5A2, RPL8, SSMEM1, ANGPTL8, PTPN9, ALKBH5,
EPHX1, CCNA1, OXER1, PAG1, NAIP, RPL32, RNF183, KRT8, ARRB1, CSNK1G3, CYP2A13, NLRP14, ART5, ZC3H12D, RRAS2, VSIG8, ADH1A, CCDC92, TOMM7, CHTF18, SNTB2, DBX2, WT1, KCNJ9, SOX1,
KCNU1, ACVRL1, SPRYD3, OR52A5, HK3, TRIM29, DYDC1, CCDC121, CARNS1, ISL1, CD274, SPDEF, TLR7, BTBD19, SERPINI2, PCDHA7, RPL36, TMPRSS4, GPX5, B3GNT5, SACK1A, GALR3, PHKG1, DNAJC5B, MC5R,
ANKS4B, PAX1, REELD1, NGB, MLST8, KRTAP13-4, NMT1, ITK, NMBR, FTL, TDRD10, TCEAL8, PDCL2, OTOF, CD8A, AFF2, SPI1, DLL4, GRIN1, NRAP, LYPD5, ZNF540, TRDN, VLDLR, TMEM100,
SKA2, GPR84, NLRP6, PCDHGA12, CLDN34, HESX1, JCHAIN, ENOX1, FAM234A, MYLK2, UNC45B, LTB4R2, THSD8, SYNE3, HORMAD1, CYP3A43, GADL1, SCAF8, RPL12, TKTL1, EDDM3A, SLC22A10, FHIT, TAL2, AKNAD1,
ZBED6, CMTM6, CCT4, TTPA, MARCOL, NOTUM, PACC1, EPN3, DLK1, SYTL4, GPR149, MCCD1, CASQ2, HBA1, NR1I3, TMPRSS15, RPLP2, LATS1, SOFU1, HSPB2, OVOL3, HTR3A, HAUS6, THSD1, TMEM59L,
SRSF4, FYB1, FOLR1, FGF8, PLCXD3, GCNT3, ALKBH6, ALOX15B, IFNE, CTXN3, SEC14L3, PTRH1, PGLYRP3, NR4A3, PIM2, PITX2, CYP2A6, MKRN3, SART3, C1orf87, RNASE11, SPDYE9, GUCY2D, USP20, RTN4RL1,
KAZALD1, SNX3, RAMP2, IL26, GDI1, CRYBG1, WNT16, PDF, SLC9C2, LOC124902436, IL12RB1, DNAAF1, SPAG4
